# DAC-004

Organism: Homo sapiens
Source: Enrichr library LINCS L1000 Chem Pert Consensus Sigs
Set type: genes differentially expressed after treatment with a drug or compound
Resource: https://maayanlab.cloud/sigcom-lincs/#/Download

Up-regulated or higher (249):
ABHD10, ACSL1, ACSL5, ACSM3, ADA, ADAMDEC1, ADGRE1, ADH5, ADM, AKAP7, AKT1, ALDH1A1, ALDH1A2, APEX1, ARL5A, ASRGL1, ATG3, ATP6V0E2, ATP8B4, B4GAT1, BAG2, BAZ1A, BIK, C3, C4BPA,
CA12, CALML4, CAPNS1, CASC3, CASP8, CCNA2, CCR7, CD164, CD48, CD59, CD99, CDCA3, CDK2AP1, CEACAM5, CENPM, CENPU, CFHR4, CFTR, CHL1, CHN2, CHST2, CIT, CKB, CKS2, CLCA1,
CLDND1, COG5, COL15A1, COL18A1, COL4A2, COMT, COPS7A, CPOX, CTSH, CYFIP1, DCTN3, DEFA5, DMXL2, DNAJA3, DPP8, DRC9, ECI2, EDEM3, ELP5, EMX2, ENO2, EREG, ETNK1, EZH2, F12,
F2R, FABP6, FAM111A, FAM3C, FCN1, FDXR, FPGS, FUCA1, FXYD3, GALNT12, GALNT7, GDE1, GPI, GPNMB, GPR171, GRIA2, GSPT1, GTF2A2, GYPC, HBB, HDDC2, HEPH, HMGB3, HOPX, HOXB2,
HOXB6, HOXB7, HOXC6, HPGD, HS3ST1, IGFBP2, IKZF1, IMP3, ISG15, ITGB3BP, ITK, ITPRID2, KIF20A, KLK11, KMO, KRT10, KRT20, LAMA4, LAMC1, LAPTM4B, LCP1, LEF1, LMNB1, LMO2, LOXL1,
LRIG1, LRRC31, LSM1, LTF, MAD2L1, MAGEA12, MAGEA3, MAGEA6, MCM3, MCM6, MEIS1, MKI67, MMP9, MRPL35, MRPL42, MRTFB, MS4A1, MSH6, MUC1, MYB, MYH10, MZT2A, NAT1, NAV3, NDUFA3,
NEK2, NNT, NT5DC2, NTS, NUSAP1, OVGP1, PCLAF, PCNA, PDGFC, PKM, PLK1, POLE2, POLR3K, PPP2R3C, PRAME, PRC1, PRKCD, PRPF19, PSMB3, PSMC3, PSMD3, PTGER3, QPCT, QRSL1, RACGAP1,
RAD51C, RBBP4, RBM3, RESF1, REV3L, RFC3, RFC4, RHOA, RHOH, RNASE1, RRM2, RTP4, S100A12, S100A7, S100A9, SCP2, SDF4, SEC23A, SELENOT, SELL, SERPINB2, SERPINE2, SIAH2, SLC1A3, SLC25A12,
SLC26A2, SLC27A2, SLC30A10, SLC3A1, SLC44A4, SNCAIP, SNRNP25, SNTB1, SNX10, SOX4, SP3, SPON2, SRP72, SRSF1, SSX1, STAR, STAT3, STXBP6, TBC1D9B, TBL1XR1, TFF3, TIMM13, TLR4, TM2D3, TMEM158,
TMPO, TMPRSS2, TNFSF10, TOMM22, TPD52L1, TPGS2, TRIB2, TRIM32, TRPM4, TSC22D1, TSEN2, TSPAN6, TSPAN8, TUBB, TWF1, TXNDC9, TYMS, UGT2B15, UGT2B17, UQCRC2, VRK1, VSNL1, YWHAH, ZNF586

Down-regulated or lower (243):
PLPP3, CAP2, CLIC5, WIPI1, INSR, EDN1, FAM110B, PCOLCE2, NAV2, SPOCK2, STC1, ADGRF5, ADGRL2, PLAAT1, ABAT, PAPSS2, CDH1, ETS1, TUFT1, NPTX2, ANK3, SCD, CHFR, TACC2, SLN,
ASS1, ARMCX2, CPE, GNAS, ACAT2, AREG, PPP1R3C, EDIL3, NMRK1, DACT1, SUPV3L1, GCH1, HBEGF, DUSP3, DNAJB6, ERG, TRIB1, FSTL1, SIK1, CHI3L1, SH3BGRL3, CXCL14, KLF5, KRT5, THBS2,
SIX1, L1CAM, SCG5, MAP1LC3B, STK10, AUTS2, FZD10, HLA-DPA1, THBD, DLK1, ZC2HC1A, ATP7A, MSN, EPS8L2, ZNF165, NFATC3, RBP4, KRT14, RGS5, CRABP1, SCUBE2, SYNJ2, RYBP, PEG3, ID1,
EDNRA, HSPA6, CKM, BGN, STC2, SPIN1, SELE, ACTA1, GPC3, AKR1C1, ASPN, WASL, MPZL1, SPHK1, JUND, NOTCH1, IFRD2, INAVA, CLCN4, ROBO1, PDLIM3, ADIRF, ACKR3, PNMA2, HLA-DQA1,
SYNM, MAP9, TMEM45A, TMF1, NUAK1, GATAD2A, HSPA1A, COMP, DDR2, COL4A3, AKR1C2, WWC2, SRGN, PLLP, KCNK1, ANXA3, RAP1GAP2, ANGPTL2, AMOTL2, PABPC3, DPYSL2, RNF167, ARG2, COL9A1, ZNF721,
TOMM34, KIF1A, PTN, STK26, PTPN1, LDOC1, PTP4A2, TNNC1, ITM2B, PCSK1N, FBXO2, GPM6B, HSPA13, CYP4F3, BSDC1, CPNE1, PAN2, BHLHE41, CYP4B1, TUBB2B, CCL4, SNX7, RAP2A, RRAGD, PKIA,
NRCAM, HMOX1, ZNF331, TM4SF1, MBP, CYFIP2, SAMD4A, TRIM29, KRT7, EFNB2, TENM3, NTRK2, GPX3, THEMIS2, PWWP3A, STX1A, DHRS2, IFRD1, UPP1, DNMT3A, DNAJB9, DACH1, NR1D2, SGCE, COL14A1,
NEBL, ATF3, TPBG, NPC1, ADCY2, USP6NL, HSPB8, KRT19, EBNA1BP2, THBS4, UCHL1, TFPI2, ATP6V1G1, SLC38A1, PLEKHM1, SERPINI1, CCN2, DNAJC3, G0S2, DDIT4, DCX, BBX, BMP2, SUSD4, SOX9,
BMP5, KLHL41, HYOU1, TCEAL2, BEX4, LYPD3, SARAF, FHL1, TRPS1, PBX3, KRT17, PLAAT3, BID, GOLGA8H, PEG10, SH3BGR, CAP1, LIMCH1, FRZB, PGF, SOBP, CREB3L2, GUCY1A1, ZBTB38, P4HA2,
VCAM1, UGDH, CX3CL1, ARMCX1, EPHA2, COL9A2, ADGRG2, PCDH9, ZNF423, ENPP1, ALB, ATP1A2, S100P, FRS2, CFD, LAMB3, CDV3, GAREM1
